Organism: Homo sapiens
Source: Harmonizome dataset NIBR DRUG-seq U2OS MoA Box Gene Expression Profiles
Set type: drug perturbation
Association: gene-drug perturbation associations by differential expression of gene following drug perturbation
Measurement: gene expression by RNA-seq

Increased expression (2):
PTRHD1, PGP

Gene set: BE-07-BZ97_0.01uM
Dose=0.01uM, 2-Amino-N-((2R)-3-(benzyloxy)-1-(2-methyl-1-oxo-4-phenyl-2,7-diazaspiro[4.5]decan-7-yl)-1-oxopropan-2-yl)-2-methylpropanamide targeting GHSR (Novartis, 71060176)
Link: https://pubchem.ncbi.nlm.nih.gov/compound/71060176
